Gene list: Rock1 Nominates Fasudil Anti-Leukemic GSE68925 1
Species: Homo sapiens
Database: Enrichr library RNAseq Automatic GEO Signatures Human
Study: GSE68925
Set type: genes differentially expressed between conditions of a GEO RNA-seq study

Up-regulated or higher (250):
CALN1 CAVIN1 AKT3 BSPRY NAP1L3 CAVIN2 NUDT10 PLA2G3 MECOM ICAM5 PALS2 GYPC MAGED4B MPIG6B PLOD2 CNNM1 TIMP3 SKAP1 PEAR1 GATA1 CCDC152 ERFE SVOPL RIPOR3 ATP10A
FHL2 RPS4Y1 NFATC4 F2RL1 DSG2 ENDOD1 ICAM4 C8orf88 RPL3P2 SALL2 TJP2 UBASH3A HPGDS ADCYAP1 ZNF835 RASGEF1A FGD5 GJC2 KCNA3 C10orf95 CDC42BPA EGLN3 CRHBP NECAB1 APOC1
FLNB CHURC1-FNTB H2AC25 FOXA3 CRYM MBNL3 ABCC4 CTHRC1 SLC2A4 CDC42EP4 CD200 PNMA8A SIDT1 MYH10 GYPE TC2N SLC16A14 HOOK1 FREM1 ZIC5 SLC7A1 LRCH2 PRKG2 DCAKD FHL1
SCD BCAS4 KLHL3 CD164 RADX PGAP4 ESAM PRSS23 CMTM8 TRH RP11-831H9.11 RP11-424C20.2 TMEM98 DTX3 PIP5K1B MPO AVP PROM1 BIN1 LRP6 PM20D2 BEX5 PFKM PBX1 GUCY1B1
MGAT3 HMGA1 NBL1 PADI3 ARMCX2 MPL SORL1 EGFL7 CNN3 KIRREL1 ENTREP3 FSD1 DNTT PKP2 USP51 PLD4 HEMGN SMIM10 IQGAP2 MPDZ IL12RB2 PGM5 GAL3ST3 ACOX2 BAALC
CYP4F22 TMIGD2 THRB ELN HOMER2 ACY3 VSIG2 PRKG1 MMP28 SLC8A3 SPINT2 SLC16A2 ANK1 MAGEE1 FAT4 HEYL PKLR ACP6 SLC18A2 TTC9 NPW MAGED4 PROSER2 RHOF FGF16
AL078584.1 TMEM135 RPL23AP42 FERMT1 CD109 MYCT1 LRBA SYDE2 KCNH3 AKAP19 IL17D CES3 BCKDHA ZFHX3 SERPINE2 NFATC2 ROBO1 MLLT3 CDCA7 NUDT11 CLC ABCG1 NKAIN2 MEST ANKH
AK4 HSPG2 PRKAR1B OR2W3 TAL1 CHRM3 MTFP1 IGHM IFFO2 UCHL1 CFAP97 CTDSPL TUBB4A NEURL1 CTD-2116N17.1 EPX SDK2 KDM5D PLCB4 NFIB MPI MMRN1 CLGN GNAI1 ZNF229
DNAJC6 TMEM163 RHCE TXLNGY CGREF1 INPP5J KIF5A PLCH1 FRMD6 SFXN1 PEG3 TNS1 PFKFB2 LHX6 SLC39A3 KCNH2 ITPRIPL1 HLF TRIM58 SLC7A5 USP9Y NYNRIN JAKMIP2 ABCB1 ABLIM1
AFAP1L1 FAM169A KLF1 DHCR7 STC2 TMSB4Y ITGA6 FBLN2 CD34 SLC9B2 ROBO4 H3C8 VWDE FBN1 LRP11 PAQR8 LDOC1 PPP1R14A DOK4 PCSK9 NRGN SEPTIN11 RRAS2 ICAM3 ALDOC

Down-regulated or lower (250):
AAK1, ABCC2, AC002985.3, AC010980.2, ADAMTS14, ADAMTS2, ADCY2, ADGRE4P, ADGRE5, AFG3L1P, AHRR, AL023806.1, ALDH1A2, ANKS3, AP000769.1, APOC2, ARFGAP1, ARHGAP4, ARID5A, ARL16, ARRDC5, ASPSCR1, ATG16L2, ATP6V0B, ATP6V1E1,
BACC1, BAX, BMF, BMS1P4, BRMS1, BTG1, BTG2, C11orf98, CACNA1H, CADM4, CAPN10, CARD9, CATSPER2, CATSPERG, CCDC159, CCDC57, CCL1, CCNA1, CCNL2, CCZ1B, CD63, CELSR1, CEMP1, CENATAC, CENPT,
CEP170B, CH17-5A7.1, CHIT1, CIB1, CITED4, CLDN23, CLIP1, COL6A1, COL9A2, COX17, CPT1B, CRIM1, CRIP1, CSRNP2, CTC1, CTD-2369P2.12, CWC25, CXCR4, CYTH2, DCUN1D3, DDX5, DDX52, DENND6B, DLGAP4, DMAP1,
DMXL2, DNAJC2, DSC2, DSEL, DYNC1LI2, ECHDC2, EIF2B4, ELF3, ELL2, ELMO3, ELMOD3, EME2, ENTPD4, EPS8L1, F3, FAM107B, FAM193B, FAM229A, FAM89B, FLAD1, FO538757.1, FOS, GABPB2, GADD45B, GBA2,
GDF11, GDI1, GGT5, GIGYF1, GOLGA8A, GPAT4, GPS2, GRIPAP1, HAGH, HERC2P2, HOMER3, HSDL1, ID2, IDUA, IFITM10, IFRD1, IFT27, IGF2R, IRAK4, IRF3, IRS2, ITGA10, ITGB8, KBTBD2, KCNQ1,
KIAA0232, KIF1C, KLC1, LAIR1, LENG8, LPL, LRCH4, LRGUK, LRMDA, LRRC45, LSMEM1, LTB4R, LUC7L, MAN2C1, MCRIP1, MICALL2, MNDA, MPPE1, MT1F, MT1X, MT2A, MTA3, MTIF3, MTMR9, MTND2P28,
MUM1, NBPF9, NCF4, NETO2, NFAT5, NFATC2IP, NFIL3, NLRP3, NRIP3, NTNG2, NXF1, ONECUT1, OSBPL5, OVGP1, PARP6, PBX3, PCDHB11, PHKG2, PI4KAP1, PILRB, PIWIL4, PLAT, PLEKHM1P1, PLXNA3, PLXNB2,
POLM, POLR2J3, PRKCD, PRPF38B, PTOV1, PTPN14, PTS, RAB11FIP1, RASGRP3, RBM25, RBM6, RCN1P2, REXO1L1P, RHOB, RIPK3, RNASEK-C17orf49, RNF166, RNF175, RP11-419C5.2, RP11-488L18.4, RP11-5A19.5, RP11-756A22.7, RP11-98J23.1, RPS27L, S100A13,
SAP25, SATB2, SCG2, SCIMP, SGPP2, SHTN1, SIRPB2, SLC12A9, SLC20A1, SLC39A11, SLC7A6, SLIT2, SLX1A, SPSB3, SSTR2, ST6GALNAC2, STK17B, STX3, TGIF1, TGM5, TIMP1, TLR4, TMEM105, TMEM138, TMIGD3,
TMSB4X, TNFAIP3, TNFRSF4, TNFSF14, TNFSF9, TP53I3, TP53INP1, TP53INP2, TRGC1, TRGC2, TRIM38, TRIM72, TTC9B, TTLL3, TUBB6, TYROBP, ULK1, VPS29, WASH2P, WASHC1, WHRN, ZBTB43, ZBTB46, ZNF333, ZSWIM7
